# CXCL8 human IL8 transgenic mouse GSE39273 sample 1118

Organism: Mus musculus
Source: Enrichr library Gene Perturbations from GEO
Set type: genes differentially expressed after knockdown, knockout, mutation or overexpression of the named gene
Resource: http://www.ncbi.nlm.nih.gov/geo/

Up-regulated or higher (288):
Gcnt1, Usp53, LOC100504348, Per1, Hoga1, Serpinb3a, Acsm3, Slc67a2, Phf11d, Ndrg2, Slfn3, Tmem212, C430042M11Rik, Actg2, Mab21l4, D19Ertd409e, Sult1d1, Slc9a2, Iyd, Lce3f, Ptpn22, Spink1, Slfn10, Adamts15, Tmem117,
Cbr3, Dmkn, Tcim, Mtus2, Ptprr, Cyp2f2, Cyp2d10, Mptx1, Edn1, Mab21l3, Clca1, Pcdhb7, Ano9, AW050198, Xist, Chgb, Dusp1, Sgms2, Rhbdl2, Themis3, Cyp3a13, Tcf7l1, Hoxd10, Sfrp2, H2-Q2,
Apobr, Ighg1, F3, Vdr, Rsad2, Spdef, BC100530, Apol9b, Sbsn, Adamts1, Spp1, Mctp2, Mmp3, Sprr1a, Krt1, Ppy, Loricrin, Fgf13, Akr1b10, Sprr2d, A330106F07Rik, Cldn8, Cbr2, Retnlb, Lrrc31,
Krt6a, Tmprss11a, Cnn1, Lpo, Pgm5, Hsd11b2, Defb45, Klf11, Il11, Ccn2, Ocel1, Mir100hg, Fxyd4, Sprr2h, Oasl1, B3gnt7, Ms4a10, Hoxd13, Chga, Prap1, Vip, Tppp3, Moxd1, Hsh2d, Gstt3,
Teddm3, Spink5, Serpinb2, Calcb, Dapl1, Gata3, Grem1, Ces2a, Gm1123, Atoh1, Rbp4, Fam25a, Fut4, Sh2d4a, Synm, Igfbp2, Rgs1, Gcg, Wfdc21, Akr1c19, Scnn1g, Nipal1, Slc1a1, 9630009C16, Trim29,
Cgref1, B230114P17Rik, Bnip3, Slc26a3, Tsc22d3, Fgfbp1, LOC552901, Lypd8l, Gm2223, 9030619P08Rik, Scg2, LOC664787, Hoxb3, Mkx, Bmyc, Cdk5rap1, Ca4, 2610027H17Rik, Hoxb5, Slc6a20a, Cyp2s1, Apol8, Chodl, Enpp5, Hoxb5os,
Ly6g6e, Alox5ap, Des, Apol7a, Sult1c2, Sprr2f, S100a9, Enpp1, Fkbp5, Krt5, Fgf1, Krt6b, Slpi, Pdp1, Xlr3b, Xlr4c, Calml3, Nfe2l2, Ltf, Ugt1a10, Ereg, Lonrf3, Myo15b, Flrt3, Mmp13,
Zfp185, Cyp2c68, Depp1, Stx19, 5830407P18Rik, Ngp, Maob, Lgals7, Cldn2, Krt10, Akr1b7, Aqp8, Gm94, Id4, Hsd3b3, Gjb2, Fut9, Entpd8, Pyy, Hbegf, Mboat1, Ces2c, Kdelr3, Best2, N4bp2l1,
Cyp2c55, Tesk2, Serpina3n, Neurl3, Krtdap, Per2, Rab15, Etfbkmt, Nr4a1, Il17re, Pkhd1, Sult1a1, Tmem139, 6030422H21Rik, Slfn4, Itih5, Tnfsf13os, Adam28, Pla2g2e, Trpm6, Ccn1, Ifit3, Hba-a2, Irag2, Clic5,
Ighg, Rnf217, Ovgp1, Scin, Asb11, Serpine1, F630007L15Rik, Gpr15lg, Agmo, Ifitm6, Irs2, Csprs, Lmcd1, Ephx4, Stmn2, Aldh1a7, Inpp5a, Inafm1, Slc4a4, Hbb-b1, Trim13, Insl5, Gm14137, Ceacam12, Igkv9-120,
Ighm, Mzb1, Ldhd, Ca9, Selenbp1, Thbs4, Tmem71, Wfdc2, Upp1, Unc13d, Sgk1, Ifi44, Slc6a14, Areg, Gprc5a, Btc, Raet1a, Ighg2b, Slc7a9, Plcd3, Hoxb6, LOC100041885, Vldlr, Gcnt3, Gsta1,
Cps1, 4432414F05Rik, Dmrta2, Gm3579, A130040M12Rik, Cracdl, Rab19, Amy1, Krt13, Slc5a8, Calm4, Lrrc8e, Cadps2

Down-regulated or lower (312):
1810073G21Rik, 2700046A07Rik, 2810404F17Rik, 2900054C01Rik, 2900073C17Rik, 2900084O13Rik, 4833414E09Rik, 4921525O09Rik, 5830456J23Rik, 6720418B01Rik, 6820402I19Rik, 9530067D14Rik, Abcc2, Ackr5, Ada, Adcy1, Adgre1, Agmat, AI256396, AI464131, Aif1, Alb, Alox15, Aox4, Apcdd1,
Apoc4, Apol7c, Armh4, Aspa, Asprv1, Tat, Atp10a, Atp1a2, Atp4a, Axl, AY761184, BB182297, Best1, Bex1, Bex4, Bglap2, Bicc1, Bmp4, Bmp5, Bmp7, Bpifb5, C1qa, C1qc, Cadm1, Cadps,
Casp12, Ccdc117, Ccdc25, Ccdc3, Ccl12, Ccl7, Ccl8, Cd244a, Cd48, Cd74, Cd83, Cda, Cdh11, Cdkn1c, Cfi, Clec4n, Clec7a, Clhc1, Col18a1, Col1a1, Col23a1, Col3a1, Col4a5, Col6a1, Col6a2,
Col6a3, Col6a4, Cpt1c, Csf1r, Csrnp2, Cstpp1, Cubn, Cx3cr1, Cxcl14, Cxcl9, Ddx3y, Defa22, Defa24, Defa29, Defa5, Dio1, Dkk3, Dnaja4, Dram1, Dync2li1, Efemp1, Eif2s3y, Enpep, Ephb6, Esyt3,
Evx1os, Fads1, Fam89a, Fat4, Fcrl2, Fetub, Fgd2, Fgfrl1, Foxc2, Fxyd6, Gabra4, Gabrb1, Gadd45g, Galnt18, Gbp10, Gbp6, Gbp8, Gkn3, Gls2, GM20265, GM3626, Gm7420, Gm8221, Gpc1, Gpld1,
Gpr65, Gprin2, Gpt2, Grb14, Gsdmc4, Gstm6, Gstm7, Gulo, Gzmb, H19, H2-Aa, H2-Ab1, H2-DMb1, H2-Eb1, H2ac25, H2bc21, H2bc23, H2bc27, H3c14, H3c15, Hacd2, Hacd4, Hck, Hebp1, Hmox1,
Hspa1a, Hspa1b, Hsph1, Htra1, Ifitm1, Igf1, Igkv12-46, Igkv6-25, Iigp1, Ints11, Irgm2, Irx4, Irx5, Islr, Isyna1, Itgax, Itln1, Jakmip3, Kdm5d, Kif12, Krt36, Lama1, Lcn2, Lect2, Lef1,
Lgals2, Lhpp, Tbx1, LOC100038947, Lpl, Lrat, Lratd1, Lst1, Lum, Ly86, Lypd6b, Lyz3, Mcpt1, Mcpt2, Mdga2, Mep1b, Mfsd12, Mgat4c, Mgl2, Mmp2, Mmp9, Mndal, Morn2, Mpeg1, Ms4a4d,
Msrb2, Mt3, Mt4, Mxra8, Ncf4, Notum, Npl, Npy, Nup35, Olfml2b, Olfml3, Id3, Mia, Otulinl, Padi4, Pald1, Parp1, Pbx1, Pcolce, Pdgfra, Pdgfrl, Pdk4, Ggt1, Pgpep1, Pilra,
Pilrb1, Pld3, Pnliprp1, Pnliprp2, Podn, Prdm16, Prox1, Ptger2, Ptgs1, Ptn, Pycr1, Rab33a, Rarb, Rasl11b, Rdh9, Rec8, Rhox5, Rsrp1, Saa1, Sbspon, Sectm1a, Selenon, Septin4, Serpina3g, Serpinh1,
Sp5, Sh3bp2, Shld1, Siral2, Slamf8, Slc11a1, Slc15a2, Slc18a1, Slc22a1, Slc25a33, Slc30a2, Slc34a2, Slc7a8, Slco3a1, Smim3, Smoc1, Smpx, Snai2, Snhg11, Sox18, Sox6, Sp8, Spo11, Spock2, Sptssb,
Srpx2, Stip1, Svep1, Syt11, T, Tcf21, Tenm3, Tenm4, Tent5c, Tesc, Tex15, Tfpi2, Tgm2, Tgm4, Tgtp1, Thbd, Tifa, Timp1, Tm4sf4, Tmed6, Tmem176a, Tmem86a, Trim17, Tyrobp, Ubd,
Ugt2b35, Upb1, Upk3a, Usp18, Uty, Wasf1, Wif1, Wipf3, Wnt10a, Wnt6, Yif1b, Zfp469

Study: GSE39273
